Organism: Homo sapiens
Source: CM4AI KOLF21J CRISPRi Gene Perturbation Atlas, Harmonizome

Up-regulated genes (278):
ABCB11, ABCD3, ACADL, ACKR3, ACLY, ACTG2, ACTL10, ADAT3, AHSG, AKR1C8, ALDH3B2, ALG10B, ALOX5AP, ALOXE3, ALPG, AMDHD1, ANGPTL6, ANKLE2, ANKRD53, ANXA2, ANXA9, ARL14EPL, ASB4, ASIC3, ATF7,
ATG5, ATP10B, ATP13A1, ATP13A5, BEST4, BLNK, BPIFC, BRINP3, C10orf90, C11orf87, C22orf31, C9orf152, CA14, CA7, CALHM5, CASP4, CATSPER3, CCDC177, CCDC60, CCP110, CCR7, CD247, CD86, CDC26, CDK17,
CDK5R2, CEACAM21, CEP152, CFAP65, CFI, CHPF, CHRD, CHRNG, CHTF8, CIMAP2, CIST1, CLEC4C, CLSTN1, CLUL1, CNTF, COMP, CPHXL, CRTAM, CRX, CTBP1, CYP26C1, CYP3A7, DAPL1, DCLK3, DIPK1C,
DLK1, DMRT1, DMRTC1B, DSC1, DUOX2, DUSP26, DUSP29, DUT, DYNLRB1, EBLN1, EGR3, EIF5B, EPPIN, EVI2A, FATE1, FBXW5, FLI1, FOXJ2, FPR3, FRMPD1, GALR1, GIPC3, GLI1, GLP2R, GMCL2,
GMPR, GOLGA3, GOLGA6B, GPR146, GPR160, GPR179, GPR22, GPR78, GPRC5D, GRB7, GRIA2, GSTA2, H4C13, HELT, HES2, HEXA, HRC, IDI2, IL25, IL40, IL6, INA, INHBB, IQCF3, IRF5,
ISL2, KANK2, KCNK13, KIAA1755, KLHL1, KLK7, KRT40, KRTAP5-10, LOC102723564, LRRC14B, LSS, MCM2, MED8, MFAP4, MGAT5, MMP2, MS4A4E, MSLN, MTIF2, MYF6, MYO9B, MYT1L, NAB2, NCKAP1L, NCR3,
NEK9, NLRP6, NMUR2, NPIPB8, NUDT18, NXPH4, OAS3, OPN1SW, OR52P1, OR6A2, ORC6, OTOF, PALMD, PARP15, PASK, PAX5, PCDHA3, PCDHGA12, PCDHGB1, PCSK7, PDCD1LG2, PDE6D, PDZRN4, PF4V1, PFDN6,
PFN4, PHKG1, PIK3C2G, PITX2, PKHD1L1, PLET1, PLGLB2, PLK5, PNLIPRP3, PNMA1, POPDC2, POU2AF1, PPP1R3A, PPP1R3F, PRR35, PTPN4, PTTG2, RAB11B, RABGGTA, RAD51AP2, RAMACL, RCSD1, RECK, RFWD3, RIPPLY2,
RNF227, RS1, RUNDC1, SAA2, SASH1, SCARB2, SCGB1A1, SCN7A, SCN9A, SELL, SERINC4, SESN2, SH3TC1, SIM2, SIRPB2, SIX6, SLC11A1, SLC12A3, SLC22A13, SLC22A8, SLC28A2, SLC2A1, SLC2A2, SLC30A4, SLC46A3,
SLC52A1, SLC6A20, SLC6A4, SLCO2B1, SLITRK6, SLPI, SMIM41, SMPX, SPATA32, SPINT3, ST6GALNAC2, SULT1A2, SUN3, SUPV3L1, TAS2R1, TBX15, TCHH, TEN1, TEX26, TEX35, THPO, TMEM196, TMEM94, TMPPE, TMPRSS11E,
TMPRSS15, TOPAZ1, TPPP, TPSD1, TRIP13, TRMT6, TRPC5OS, TSPAN32, TSSK4, TTC9B, TUBB8, UBL7, UGT2B7, UPK3A, UTS2, UTS2R, VAT1L, VGLL4, VSTM2B, WFDC8, WNT8B, WNT9B, ZDHHC6, ZMYND10, ZNF429,
ZNF501, ZNF587, ZNF605

Silenced gene: THAP5
